Gene list: GSE120370 0 V 3 THROMBIN MOUSE
Species: Mus musculus
Database: Enrichr library RummaGEO DrugPerturbations 2025
Study: GSE120370
Set type: genes differentially expressed after treatment with a drug or compound
Resource: https://rummageo.com/

Up-regulated or higher (1388):
4833439L19Rik Aarsd1 Abca5 Abcb10 Abcc5 Abcd4 Abhd12 Abhd13 Abr Abt1 Abtb3 Acan Acot13 Acsbg1 Acsl5 Acsl6 Actl6a Actn1 Actr1a Ada Adam23 Adamts4 Adamts6 Adap2 Adar
Add2 Adgra3 Adgre5 Adora1 Adora2a Adprh Adprm Adss1 Afap1 Aggf1 Ago4 Agpat5 Aida Ajuba Ak6 Akr1e1 Aktip Aldh1a3 Aldh1l1 Alg5 Alyref Amdhd2 Amer2 Amfr Anapc10
Anapc15 Angel1 Angpt2 Ank1 Ankra2 Ankrd1 Ankrd10 Ankrd11 Ankrd37 Ankrd50 Anks1b Anks4b Ano1 Ano8 Antxr2 Anxa10 Anxa13 Anxa7 Ap1g1 Ap1s2 Ap3b1 Ap3m2 Apbb2 Apcdd1 Apip
Aplp1 Apob Apobr Aptx Arap3 Arb2a Arfgef2 Arhgap22 Arhgef18 Arhgef28 Arhgef5 Arhgef7 Arid4b Arid5a Arl4c Arl8a Armc10 Arpc2 Arpc5 Arpp19 Arrdc3 Arvcf Asah1 Asb13 Ash2l
Atad5 Atg10 Atg9b Atp13a1 Atp13a4 Atp1b3 Atp6ap1 Atp6v0d1 Atp6v0e2 Atp6v1b2 Atxn10 Atxn1l Avl9 Axl B3galnt2 B3gnt3 B4galt7 Baalc Banp Bard1 Basp1 Bbs12 Bcar1 Bcar3 Bcl2l2
Bcl7a Bdp1 Bfsp1 Bicd2 Blcap Bloc1s5 Bmp1 Bnip2 Bok Bpgm Brca2 Brd7 Brd9 Brf2 Brip1 Brms1 Btbd3 Btbd7 Btbd8 Btc Btf3 Btg1 Bub1 C3ar1 Ca5b
Ca8 Cacnb3 Cadm1 Cage1 Calcrl Caml Camsap1 Camsap2 Capg Capn2 Carhsp1 Carmil1 Cars1 Casp3 Casp8 Cast Cav1 Cbfb Cbr4 Ccdc122 Ccdc127 Ccdc181 Ccdc25 Ccdc34 Ccdc50
Ccdc66 Ccdc9b Ccnb1 Ccng2 Ccnj Ccnjl Cd109 Cd1d1 Cd24a Cd276 Cd33 Cd44 Cdc14b Cdc16 Cdc25a Cdc42se1 Cdca4 Cdca8 Cdh17 Cdh2 Cdh6 Cdhr2 Cdk13 Cdk18 Cdk20
Cdk4 Cdk5rap2 Cdk7 Cdkal1 Cdkn1c Cdkn2aip Cdyl2 Ceacam16 Cela1 Cenpc1 Cenph Cenpk Cenpl Cenpn Cenpp Cenpu Cep128 Cep170 Cep41 Cep70 Cep72 Cep78 Cert1 Cetn3 Cfap20
Cfap69 Cfap97 Cfdp1 Cflar Chd1l Chic2 Chml Chmp1a Chmp1b Chmp3 Chn1 Chrnb1 Chsy1 Chsy3 Ciao2b Ciapin1 Cidec Cip2a Ckap2 Ckap5 Cks1b Cks2 Clcf1 Cldn18 Cldn2
Cldn23 Cldn6 Cldnd1 Clic1 Clmp Cln8 Clptm1l Cmip Cmtm3 Cmtm4 Cmtr2 Cndp2 Cnep1r1 Cnih4 Cnksr2 Cnnm3 Cnnm4 Cnot1 Cnot7 Cnot9 CNTNAP5 Col1a1 Col4a1 Col4a2 Col7a1
Commd2 Copg2 Coprs Coro2a Cotl1 Cox7c Cpe Cpeb1 Cpq Cpsf7 Crocc2 Crybg1 Csgalnact1 Csnk2a2 Ctcf Ctnnb1 Ctnnbl1 Ctse Ctsl Ctsw Cttnbp2nl Ctxn1 Cuedc1 Cul4a Cwc27
Cxcl16 Cxxc4 Cyb561a3 Cyb561d1 Cyb5b Cyld Ahrr Cyp39a1 Cyren Cyth2 Dars2 Dbf4 Dbn1 Dbndd2 Dcph1 Dctn6 Dcun1d2 Ddi2 Ddit4 Ddx19b Ddx28 Ddx39a Ddx41 Ddx46 Dek
Depdc1b Depdc7 Dgat2 Dhps Dhx38 Dhx9 Dipk1a Disp2 Dlgap1 Dlgap4 Dll1 Dmkn Dnaja2 Dnajb1 Dnajc8 Dnase2a Dnm3 Dock6 Dock7 Dock8 Dpep2 Dpysl3 Dram2 Drc4 Dsc2
Dsg2 Dspp Dst Dusp1 Dusp10 Dusp22 Dync1i2 Dyrk3 Dzip1l Dzip3 E2f3 Edc4 Edn1 Eef1e1 Eepd1 Efcab11 Efcab5 Efna1 Efna4 Efnb2 Egflam Egfr Egln1 Ehf Eif2b5
Eif4e3 Eif4g1 Elavl1 Ell2 Elmod2 Elovl7 Emc8 Emp2 En1 Endod1 Ep400 Nbl1 Epb41l4a Epha7 Eps8l1 Erc2 Ercc8 Eri1 Eri2 Erlin2 Errfi1 Etaa1 Evl Evpl Exo5
Exoc1 Exoc2 Exoc3 Exoc8 Eya2 Ezh2 Ezr F2r Faf2 Fam110c Fam167a Fam168b Fam171a1 Fam193b Fam32a Fam8a1 Farsa Fastkd3 Faxc Fblim1 Fbln1 Fbln2 Fbxo31 Fbxo48 Fbxw9
Fcgrt Fcho1 Fcho2 Fem1b Fer1l5 Fermt1 Fez2 Fgd3 Fgf11 Fgf2 Fhdc1 Fhl2 Fhl3 Fhod1 Filip1l Fkbp5 Fkbp7 Flt4 Fmnl1 Fn1 Fnbp1l Foxf2 Foxq1 Frg1 Frmd4a
Frmpd1 Frrs1 Fryl Fsd1l Fus Fxyd5 Fzr1 G2e3 Gab2 Gabarapl2 Gabre Gabrp Gadd45g Galc Galnt1 Gas1 Gas6 Gatm Gc Gcnt2 Gcnt3 Gdi2 Gen1 Get3 Gfm2
Gfod1 Gfod2 Gfra1 Ggps1 Ghrl Gimd1 Gins3 Gins4 Git2 Gjb4 Gjd3 Gkap1 Glg1 Gli3 Glod5 Gmcl1 Gmfb Gmnn Gnb1 Gnb4 Gnb5 Golga1 Golga4 Golga7 Golm1
Gpat4 Gpbp1 Gpc2 Gpr137 Gpr137b Gprin1 Gpsm2 Grk5 Grk6 Grtp1 Gse1 Gtf2e2 Gtf2h5 Gtf2ird1 Gtf3c5 Gsr H2ax H3-3B Habp4 Hapln4 Hapstr1 Has3 Haus1 Haus8 Hdgf
Heatr5a Hexb Hgsnat Hilpda Hivep1 Hmga1 Hmga2 Hmgb1 Hmgb3 Hmgxb4 Hnf4a Hnrnpa0 Hnrnpa1 Hnrnph1 Hnrnph3 Hnrnpk Homer3 Hook2 Hrh1 Hs3st1 Hsdl1 Hspa4l Hsph1 Hycc1 Hyls1
Iars1 Ice1 Ido2 Ift46 Igfbp4 Igfbp7 Igsf11 Ikbkb Il18rap Il1r1 Il1rn Il34 Il6ra Ildr2 Ilf2 Ing1 Inhba Ino80c Inpp4b Ints10 Ipo11 Ippk Irx5 Ist1 Itfg1
Itga1 Itga2 Itga6 Itgb1 Itgb4 Itpr3 Itpripl2 Ivl Jag1 Jag2 Jak2 Jmjd1c Jmy Kansl3 Kat6a Kcnab1 Elk3 Kcnk2 Kcnn3 Kcnn4 Kctd11 Kctd5 Kdm1a Kdm1b Kdm4a
Kdsr Khdrbs1 Khsrp KIAA0040 Kif20b Kif21b Kif5c Klf10 Klf12 Klf9 Klhdc2 Klhdc4 Klhl1 Klhl2 Klhl34 Klhl7 Klhl8 Kpna2 Krt18 Krt23 Krt8 Krtcap3 Lad1 Lamb1 Lamb3
Lamp1 Larp4b Las1l Ldlrad4 Lgals1 Lgals2 Lgals8 Lifr Lin9 Litaf Lman2l Lmna Lonp2 Lpar2 Lpgat1 Lratd1 Lrrc55 Lrrc66 Lrrc75a Lrrc8b Lrrfip1 Lsm14b Lsm2 Lsm6 Lsp1
Lsr Ltap1 Ltbp1 Luzp1 Lysmd3 Lyst Maco1 Macroh2a1 Mad1l1 Mall Map10 Map1b Map1lc3b Map2k6 Map3k2 Map3k20 Map3k9 Map4k4 Mapk11 Mapk6 Mapkapk3 Marcks Marcksl1 Marveld2 Mast1
Mast4 Matcap1 Pcm1 Mcat Mccc2 Mcm3ap Mcm7 Mcm8 Mcoln1 Mcph1 Meak7 Med10 Megf10 Megf9 Mei1 Meis2 Mettl14 Mettl22 Mettl9 Mex3a Mex3b Mex3c Mfhas1 Mfsd1 Mfsd6
Mgat3 Micall1 Micall2 Midn Mims2 Mlf1 Mlkl Mllt11 Mmd Mmp10 Mmp15 Mon1a Mon1b Morc4 Mospd1 Mphosph6 Mplkip Mprip Mpzl3 Mrc1 Mri1 Mroh7 Mrpl32 Mrps31 Mrs2
Mrtfa Msh2 Msh3 Msn Mst1r Mtarc2 Mterf3 Mtmr7 Mtpn Mtr Mtrex Muc1 Mycl Myef2 Myh10 Myl6b Myo1b Myo5b Myo5c Myo7a Myo9b Myof Myzap N4bp2 Naa35
Nacc1 Nae1 Narf Nav1 Ncam1 Ncmap Ncs1 Ndc80 Nde1 Ndfip1 Ndp Drg1 Ndufs4 Neil1 Nek2 Nell2 Net1 Neurl1b Nfat5 Nfatc3 Nfe2l3 Nhsl1 Niban2 Nin Nipal2
Nkain1 Nkapl Nkx2-3 Nln Nlrc3 Nme4 Nob1 Noct Nol7 Nono Nopchap1 Nosip Npc1 Nphp1 Npr2 Nprl3 Nqo2 Nras Nrbp1 Nrn1 Nrp2 Nsa2 Nsd1 Nsd2 Nsd3
Nsun2 Nt5dc3 Ntn4 Nudt21 Nup133 Nup153 Nup35 Nup93 Nupr1 Nxn Ocel1 Ocln Odaph Odc1 Oip5 Olr1 Onecut2 Orc6 Osbpl11 Osbpl3 Osbpl5 Otud4 Paip1 Pak1ip1 Pakap
Palmd Panx1 Paqr5 Pard3 Parp8 Parvb Pbx1 Pcdh1 Pcdhb14 Pcolce2 Pdcd6 Pde4d Pde5a Pde7a Pde8b Pdgfb Pdhx Pdlim1 Pdlim7 Pdpr Pdyn Pdzd11 Pea15a Peds1 Peli2
Pelo Pfdn1 Pgap1 Pgap4 Pgm2l1 Pgpep1 Phactr4 Phf1 Phf23 Phlpp1 Piezo1 Pif1 Pik3c2a Pik3r1 Pikfyve Pim1 Pip4k2a Pitpnc1 Pitrm1 Pkd1l1 Pkn1 Pak1 Pkn3 Pla1a Plaa Plat
Plcb3 Plce1 Plcg2 Plch1 Plcl2 Plek2 Plekha2 Plekhg4 Plekho1 Plekho2 Plin2 Plin4 Pllp Plod1 Plxna2 Plxna4 Pmepa1 Pmm2 Poc5 Podxl2 Pogk Pola1 Polb Polq Polr2c
Polr2h Polr3g Pop4 Pou2f1 Pou6f1 Ppp1r13l Ppp1r18 Ppp1r2 Ppp1r26 Ppp2cb Ppwd1 Prdx2 Prdx4 Prelid1 Prep Primpol Prkaa2 Prkca Pkd2 Prkd3 Prkdc Prkx Prmt7 Prodh Prokr2
Pros1 Prpf3 Prpf4b Prr11 Prrg4 Prss22 Prss35 Cap1 Prxl2a Prxl2b Prxl2c Psd3 Psma2 Psmc1 Psmd10 Psmd7 Psme3ip1 Ptcd2 Ptchd1 Ptdss1 Pgf Ptma Ptp4a1 Ptpdc1 Ptprb
Ptprk Ptprm Ptprn Ptprr Ptpru Pxdn Tns1 Qng1 Qrfp R3hdm2 R3hdml Rab11fip1 Rab11fip5 Rab21 Rab24 Rab31 Rab38 Rab4a Racgap1 Rad17 Rad23a Rad51b Rad54l2 Rala Ralgapb
Ranbp1 Ranbp10 Rangap1 Rap1gap2 Rapgef5 Rasa1 Rasa3 Rbl1 Rbm15b Rbms1 Rbpj Rbpms Rc3h1 Rcan3 Rdh10 Reep5 Rem2 Resp18 Rest Rfesd Rfxank Rgs12 Rgs20 Rhbdl2 Rhebl1
Rin1 Riok1 Ripk1 Ripply1 Rlim Rmc1 Rmdn2 Rmi1 Rnase4 Rnaseh2a Rnf152 Rnf157 Rnf170 Rnf182 Rnf183 Rnf19b Rnf220 Rnf24 Rnf34 Rnf38 Rnf44 Rpgrip1l Rph3al Rps23 Rps6ka4
Rrad Rreb1 Rspry1 Rtkn2 Rtl6 Rtn4 Rufy4 Rundc3b Rwdd2b S100a14 Cabp1 Sap30 Sash1 Saxo6 Sbk1 Scamp1 Sccpdh Scmh1 Scoc Sdc2 Sdc3 Sdcbp2 Selp Sema3e Sema4a
Sema4b Sema4c Sema4d Sema6b Sema6d Septin5 Septin6 Septin8 SERF1B Serinc1 Serpind1 Serpine1 Sestd1 Sf3b3 Sfxn3 Sgip1 Sgk1 Sgo1 SGO2 Sgpl1 Spp1 Sh3bgrl2 Sh3bp2 Sh3gl3 Sh3glb1
Shc2 Shisa4 Shisa5 SIAH1 Siglec15 Simc1 Sin3b Sirt5 Ska1 Ska2 Skic3 Slc10a7 Slc12a4 Slc12a7 Slc14a1 Slc15a2 Slc17a1 Slc17a4 Slc17a5 Slc18b1 Slc1a2 Slc20a2 Slc22a15 Slc22a23 Slc25a15
Slc25a27 Slc25a37 Slc29a4 Slc35d1 Slc35e4 Slc38a6 Slc38a7 Slc43a2 Slc43a3 Slc45a3 Slc4a11 Slc52a3 Slc71a2 Slc7a6 Slc7a6os Slc9a2 Slc9a5 Slco4a1 Slf1 Smad1 Smad2 Smad4 Smad5 Smad7 Smarcad1
Smarcc1 Smarce1 Smc2 Smc4 Smim15 Smim19 Smim31 Smim7 Smtn Smurf1 Smurf2 Snapc3 Snapin Snn Snrnp35 Snrnp48 Sntb2 Snx11 Snx9 Soat1 Socs3 Sox4 Spaca6 Spats2l Spdl1
Specc1 Spef1 Spg21 Spg7 Sphk1 Spns1 Spop Sprtn Spsb1 Spsb4 Sptlc1 Srd5a3 Srek1 Srek1ip1 Srgap1 Srgap3 Srl Ss18 St3gal2 Stac Stard3nl Rp2 Stk4 Stmn1 Stom
Sugct Sugp2 Sugt1 Suox Susd1 Suv39h1 Swap70 Syce2 Syk Syne2 Synpr Sytl2 Tab1 Taf1c Tanc1 Taok3 Tasor Tax1bp3 Tbc1d2 Tbc1d7 Tbca Tbcd Tbce Tbkbp1 Tcf7l2
Tcim Tdp2 Tead2 Tent2 Polk Tent4a Terf2 Tes Tex10 Tex2 Tex30 Tfdp1 Tff1 Tgfa Tgfbr1 Tgif1 Thnsl1 Thoc5 Tia1 Tiam2 Timm44 Tkfc Tlcd3a Tm2d2 Tmeff1 Tmem102
Tmem132b Tmem138 Tmem144 Tmem161a Tmem167 Tmem181a Tmem183a Tmem184c Tmem238l Tmem63b Tmem79 Tmem8b Tmpo Tmtc4 Tnfaip2 Tnfaip8l1 Tnfrsf11a Tnks Tnnt2 Tnpo1 Tnpo2 Tnrc18 Tns4 Tom1 Tom1l1
Tomm20 Tpm1 Tpm3 Tpm4 Tpmt Tpp2 Tpx2 Tradd Traip Trappc11 Trappc13 Trappc5 Trim13 Trim14 Trim27 Trim46 Trim56 Trim59 Trip13 Trpa1 Tsg101 Tspan12 Tspan17 Tssk4 Ttc13
Tubb3 Tubb4a Tubgcp3 Tubgcp4 Tug1 Tulp4 Tusc3 Tut7 Txndc15 Txnrd1 Uaca Ube2d1 Ube2i Ube2ql1 Ube2s Ubn1 Ubqln1 Ufsp2 Ugdh Uimc1 Ulk2 Unc13d Unc5b Unc5cl Upf1
Upf3a Upp1 Uqcrfs1 Urb2 Usf1 Usp3 Usp33 Usp38 Utp15 Utp4 Uts2b Vac14 Vangl2 Vdac3 Vezt Vim Vma12 Vps26a Vps35 Vps36 Vps41 Vps4a Blm Vps72 Vps8
Vtcn1 Wasf2 Wdr37 Wdr41 Wipf1 Wnt7a Wnt8a Wsb1 Wwc2 Wwp2 Xiap Xrcc4 Xtbd1 Ykt6 Ypel1 Ypel5 Ywhah Zbed3 Zbtb24 Zbtb3 Zbtb38 Zbtb39 Zbtb8a Zc3h18 Zc4h2
Zcchc14 Zcchc4 Zcchc9 Zdhhc1 Zdhhc7 Zfand2a Zfp185 Zfp207 Zfp260 Zfp319 Zfp322a Zfp326 Zfp346 Zfp512 Zfp518b Zfp553 Zfp57 Zfp608 Zfp647 Zfp653 Zfp664 Zfp697 Zfp821 Zfp90 Zfyve16
Zkscan8 Zmynd11 Zmynd15 ZNF184 ZNF3 ZNF782 Znrf1 Zscan12 Zswim4 Zswim6 Zswim8

Down-regulated or lower (1485):
Ripply3, Ppif, Smim1, Itgb8, Zfhx4, Parva, Grin2d, Itpr2, Emc3, Adsl, fh, Myadm, Rev3l, Espn, Pltp, Sema3f, Atp5f1c, Nudt4, Neil2, Dkk3, Ctsz, Sec23ip, Tlr2, Ank, Slc35f5,
Trim24, Lrpap1, Cd38, Gcnt4, Pex26, Bms1, Lancl1, Six4, Nes, Tnfsf12, Exd1, Naaladl2, Atp1a1, Abi2, Nedd4l, Dlk2, St6galnac2, Fuz, Gck, Fyn, Hr, Plau, Shroom2, Axin2, Hcn2,
Slc9b2, Cfap141, Itgb3, Rgs17, Tcea2, Samd4, Hdac11, Clstn1, Acss2, Htra1, Atp8a1, Cd14, Epha4, Mroh6, Foxo1, Herc3, Ppp1r1b, Dnm1, Plscr2, Mcfd2, Fbxo3, Klhdc8a, Atp1b1, Mertk, Ptges2,
Enpp2, Ttc39a, Gprin2, Nox1, Myl9, Lurap1l, Jak1, Slc9a9, Mpzl1, Notch3, Arsg, Dennd5b, Itga7, Entrep1, Hif3a, Acp5, Eps8, Gpd2, G6pc3, Tor1b, Kcnk1, Brk1, Creb5, Lrtm2, Agps,
Elk4, Nudt5, Mbnl1, Etv5, Hs2st1, Slc25a12, Kcnk5, Ppp1r3b, Arnt, Ift80, Selenop, Tamm41, Stt3b, Mccc1, Far2, Fkbp11, Ppfibp2, Fchsd2, Tlr5, Rhbdd2, Cers6, Pacsin3, Sulf1, Mindy2, Hspa12b,
Shisa2, Itgb5, Asph, Xaf1, Gusb, Khk, Atp8b1, Tceal8, Sipa1l1, Ablim1, Dlg4, Trim21, Cand2, Arl8b, Pak3, Cfap20dc, Mkrn2, Ifit2, Ltbp3, Kif21a, Aass, Stt3a, Tmem62, Mansc1, Mapk8ip1,
Dnajc10, Tfr2, Aph1b, Extl2, Asap3, Derl1, Ctdspl, Adgrg1, Tmie, Pabpc1, Calml4, Hgfac, Ift122, Wnk4, Lfng, Rbp1, Adam33, Ifnar1, Crot, Ddx25, Enpp1, Tmbim4, Pan2, Hspb1, Klhdc7a,
Npy4r, Plekhh2, Tlcd2, Slc37a3, Stk10, Irak1bp1, Alg2, Aldh3a1, Cry2, Ide, Dipk2a, Pmp22, Irf1, Epha8, Sgsm2, Uvssa, Sgms1, Map3k12, Egln3, Tmem245, Tmc5, Tmem44, Cthrc1, Tgfb3, Hykk,
Sel1l, Serpina9, Ramp1, Ids, Slco2a1, Efr3a, Rbm47, Zhx1, Bid, Itga10, Aspa, Grip1, Sumf1, Fkbp9, Daam2, Erlec1, Duox2, Matn3, Ndufa10, Mmab, Ifngr2, Tufm, Kctd14, Glt1d1, Trib2,
Tbc1d9, Bcl2l13, Ccl27a, Ankrd13d, Lrch1, Mogs, Rapgefl1, Irak1, Ptgs1, Il1rap, Adamts1, Ankrd34a, Itpkb, Cavin2, Rgs4, Madd, Nacc2, Deptor, Pnck, Gxylt2, Usp49, Timp3, Gfra2, Arrb2, Gprc5b,
Tulp3, Trim2, Kif16b, Tyw3, Muc5b, Esyt2, Rragd, Ak3, Poglut1, Hhat, Serpinb12, Rtl5, Prrc2c, Slc38a3, Hebp1, Fnbp1, Immp2l, Prdx3, Samhd1, Scn5a, Rasal1, Tubb1, Arsi, Spink4, Pde6a,
Hacd4, Gpr146, Lhfpl1, Myom1, Ptpn2, Raf1, Elf3, Hivep2, Cbr3, Serpinf2, Eif2ak4, Spint1, Scml2, Hlcs, Prune2, Rab3b, Papln, Prkab1, Adgrg2, Hc, Prps2, Prkci, Ppargc1a, Ston2, Garnl3,
Per2, Rassf10, Mecom, Aak1, Trim71, Eef2kmt, Map7, Trim3, Snap25, Man1c1, Serpinh1, Dtx4, Ccn3, Adipor2, Ncald, Clmn, Nos2, Saal1, Pdk2, Dpp4, Slc26a1, Casr, Snx21, Sort1, Myo1h,
Atoh8, Rbp4, Cops7a, Necap1, Cracdl, Bicd1, Cntnap1, Entpd6, Txn2, Hspa5, 2900026A02Rik, Esyt1, Rnf149, Cdc14a, Vhl, Tns2, Cmbl, Itga2b, Fermt2, Mindy1, Etfrf1, Retsat, Pou2af3, Meox2, Pir,
Susd6, Mbd5, Nrbp2, Ergic2, Entpd5, Kif6, Itprid2, Pdcd4, Maf, Chst15, Acvr1b, Qsox1, Aldh1l2, Loxl4, Pfkp, Impdh2, Rtn3, TP63, Tgm2, S100b, Efemp1, Il15ra, Igf2bp2, Pccb, Wnt10b,
Nectin3, Ppp2r5a, Mgst1, Eml3, Scnn1a, Fgb, Oxnad1, Rhno1, Gngt1, Anxa6, Otogl, Bmp4, Dock9, Aqp1, Chdh, Plcb4, Id3, Jmjd4, Myo1e, Sorbs3, Inpp1, Cops6, Ccdc88c, Amotl1, Pik3ip1,
Tm9sf4, Phykpl, Rasgef1b, Yipf6, Pou6f1, Mtss1, Gfra4, Mppe1, Lnpep, Rhoj, Pnpo, Ttll3, Abhd14a, Aifm2, Sav1, Rasgrf1, Magi3, St3gal5, Sh3rf2, Rpl32, Usf3, Nipsnap2, Mrpl50, Azgp1, Mob3b,
Etv1, Gsdmd, Mocs1, Ltb, Islr, Mical3, Tenm1, Rgs16, Fst, Ptpn14, Arhgap32, Ptpn7, Glp2r, Abca9, Pald1, Zcchc24, Herc6, Adora2b, Scn11a, Hecw2, Rtp4, Wfdc3, Tmem135, Apbb3, Sertad4,
Kng1, Podxl, Gpr162, Aplp2, Ttn, Bend6, Wasf1, Lmo3, Il10rb, Cebpa, Ppfibp1, Ngef, Fgfr2, Vav2, Kazn, Ddb2, Rab15, Tlcd1, Neurl1a, Csad, Sertad2, Plekhg6, Mlxipl, Slc17a9, Tbc1d4,
Ets2, Hp, Arf4, Tectb, Nid1, Ophn1, Lman1, Lrrc8e, Tmem191, Xk, Msh6, Lhx9, Necab3, Tram1l1, Gpr173, Lpl, Igfbp5, Ltbr, Psmb8, Vps13a, Fndc3b, Habp2, Rassf3, Polr1b, Erich3,
Scml4, Ext2, Pou3f2, Exoc3l4, Rad52, Dennd2a, Pde4b, Ca13, Pdgfd, Caskin1, Marchf3, Igsf10, Fam20a, Macc1, Fsd1, Adhfe1, Ece1, Ly75, Ptk2, Tcf7, Ca12, Alpk1, Hsd17b8, Unc13a, Kcnj11,
Oplah, Dixdc1, Tmem64, Ly9, Xxylt1, Ccdc33, Rab19, Slc6a8, Mxra7, Mab21l3, Tle6, Slc49a4, Sh3tc2, Rab36, Zfp239, Mbnl2, Ramp3, Icam1, Gclc, Auts2, Polm, Tnfrsf9, Prelp, Calhm2, Sfi1,
Ncoa3, Mrpl13, ZNF384, Jam3, Nr2f1, Ppp2r1b, Fbxl20, Ppargc1b, Aldh2, Fam3c, St3gal3, Camk1, Prrt2, Neu2, Ptprs, Rps6kl1, Sptb, Afm, Xpo7, Wif1, Pygl, Mospd2, Tmeff2, Adam17, Srxn1,
Gdf7, Tnfsf13, Dlg5, Lrba, P3h3, Cbx7, Aldh3b1, Babam2, Nr6a1, Map2, Otud1, Sox12, Smyd2, Bcat1, Klhl42, Syngr3, Papss2, Larp1b, Angptl2, Hpx, Nbea, Cpn1, Col27a1, Rnf150, Noc2l,
Arl6ip5, Igf1, Gfpt1, Atp12a, Pgcka1, Fbh1, Ablim3, Foxp1, Sorl1, Btg2, Acrbp, Rabgap1l, Cdkn1b, Tnfrsf1a, Ckb, Tsen2, Eda, Mybphl, Crebl2, Nr3c2, Notch1, Knop1, Itih5, Mapre2, Rfx2,
Mpp7, Ddah1, Pnkd, Lurap1, Agbl2, Atp2b4, Eps8l2, Prss23, Ksr1, Rabl6, Prelid3a, Mbtd1, Cpt1c, Rnd3, Abcc4, Iqck, Hmgcs2, Bst1, Ubxn11, Cd200, Drc1, Trim72, Dnase1, Syt12, Sdcbp,
Scara5, Stc2, Tbc1d2b, Pla2g7, P4ha3, Fbxo34, Ptpn21, Adamts9, Thsd4, Pcolce, Dok6, Tnfsf15, Sh2d6, Itih4, Tspan13, Muc4, Asb15, Focad, Slc25a23, Pkhd1l1, Rasip1, Prokr1, Etv6, Mrpl49, Gphn,
Mcoln2, Hsd17b10, Mpp2, Ahsg, Dapk2, Hao1, Fbxo33, Farp2, Stac2, Medag, Adam12, Wnt10a, Maob, Zfp652, Hip1, Bach2, Pnpla7, Trps1, Hdlbp, Flt1, Ikbke, Them5, Hapln1, Dhtkd1, Irf9,
Galk2, Greb1l, Aifm3, Barx2, Pcsk9, Aggf1, Hyou1, Emc2, Lgi2, Rida, Gsap, Igfbp2, Nsun4, Trib1, Trim32, Copz2, Tmem212, Abcd3, Arhgap26, Ppp1r3c, Tjp1, Fam185a, Tcp11l2, Sox11, Prkar1b,
Pygm, Phf8, Man2a2, Ebf4, C1qtnf6, Ddx47, Col5a1, Ccdc28a, Frmd4b, Efemp2, Gng10, Gtf3a, Rpn1, Tmem38b, Fam13a, Gbe1, Laptm4b, Nckap5, Frmd7, Celf2, Nsmf, Stox2, Adh7, Coq8a, Shank2,
Mtres1, Zfp618, Creb3l1, Nr1h4, Plag1, Slco3a1, Afdn, Rbm43, Pik3c2b, Celsr1, Tent5a, Tpst1, Tmx4, Pax9, St6galnac6, Adgrg6, Antxr1, Ugp2, Pcsk6, Mto1, Ddit4l, Irf7, Vwa3b, Cdhr1, Ccn1,
Lcn2, Apela, Fggy, Hhex, Nherf1, Sptssb, Col4a5, Pla2r1, Nup155, Mboat7, B4galnt4, Trpv3, Tuba8, Hibadh, Gprin3, Rin2, Bche, Nid2, Lactb2, App, Apoa1, Ttc7, Dbp, Adamts12, Hectd2,
Pon3, Lgi3, Fgf1, Obsl1, Gaa, Nup210, Ypel2, Cdkl5, Fkbp4, Nit2, Pex5, St6galnac4, Arhgap27, Nek6, Stim1, Fhip1a, Bag2, Nkain4, Adgrl2, Acox2, Sdr42e1, Zic5, Pabpc5, Noxo1, Cacna1h,
Shq1, Scpep1, Tob2, Pkp4, Adamts7, Slc4a3, Icosl, Plcb1, Oaz2, Prss12, Ecd, Csrp2, Stxbp6, Phka2, Pyroxd2, Arpc4, Ccdc89, Twist1, Rad9b, Acacb, Mamld1, Trpm2, Itgb7, Pitpnm3, Aldh7a1,
Mid2, Nedd4, Traf5, Matk, Diras2, Sh2d4a, Arhgef26, Lzts3, Chst13, Sardh, Ubr3, Il12a, Tbl1xr1, Nhsl2, Upk3b, Itgb6, Plekha6, Nfs1, Lpp, Pafah2, Cryab, Nfkbiz, Klhl9, Pofut1, Mrps35,
Lamc1, Atp6v0a4, Cwh43, Cnksr3, Cyp2s1, Pcmtd2, Lta, Pgap2, Acp6, Dennd11, Nceh1, Sil1, Pomt2, Tgfbrap1, Bicc1, Abca1, Mtmr1, Ppox, C2cd5, Cybrd1, Enpep, Gmds, Prr36, Cpsf3, Lpcat3,
Slc22a6, Gabbr1, Lama4, Spart, Cidea, Wnt6, Tns3, Tnfaip1, Irag2, Pde3b, Grik4, Sparc, Lrriq3, Sidt2, Tacc1, Rfx5, P3h2, Tap2, Adgrl3, Man2a1, Matn2, Bphl, Pdk4, Itih6, Pkdcc,
Plagl1, Frs2, Wnk1, Sgms2, Dclk1, Elapor1, Flrt3, Abcc8, Them6, Abcc3, B4galt4, Rrbp1, Ripor3, Golt1b, Slc26a2, Slc1a5, Gabarapl1, Srpk2, Dtx1, Fzd9, Usp18, Pxk, Ambp, Arfip2, Agt,
Gcnt1, Iqgap2, Nrep, Lmtk3, Parp14, Zdbf2, Rfx7, Klhl38, Ryk, Dtd1, Nrp1, Adamts15, Gpm6b, Slc6a4, Dop1b, Col11a2, Arfgap2, Slc41a2, Smarca1, Nr4a2, Marchf6, Camk1d, Sult1a1, Sra1, Ano6,
Slc16a6, Mal2, Gss, Pfkfb2, Plxna3, Slc25a39, Kcne3, Etfbkmt, Gnptab, Hdhd5, Jmjd8, Galm, Gjb1, Kcnab2, Marveld1, Eno2, Itih2, Crim1, Ndrg3, B4galnt3, Kbtbd11, Kitl, Chrm4, Loxl3, Tap1,
Dennd2b, Hadh, Ctsf, Comp, Fzd7, Tcirg1, Fut2, Suclg2, Hspg2, Nfkb1, Sesn3, Adamts14, Sgpp2, Mboat2, Elmo3, Usp48, Pik3ap1, Syngap1, Mttp, Pmpca, Nudt19, Synm, Golim4, Aldh6a1, Arc,
Pim2, Acadm, Npnt, Pfn2, Rubcnl, Tgfbr2, L2hgdh, Agr2, Galt, Tulp2, Thrb, Cpeb3, Slc39a8, Exph5, Kcnh1, Setd5, Palm3, Zwint, Cnnm2, Steap4, Pik3c2g, Ung, Fam20b, Ermp1, Ccnd2,
Prelid2, Syt13, Ctso, Acer3, Batf, Klhl5, Bmx, Vav3, Tspan11, Ppp4r4, Cluh, Cpne3, Slc44a3, Xrcc6, Kif13b, Kif12, Osbpl6, Fetub, Aebp1, Csf1, Mylip, Rasa4, Tmem176a, Mxd4, Grin3a,
Abcc1, Tatdn2, Dennd6b, Lpar1, Spock2, Cc2d2a, Ndufa9, Pdlim5, Col16a1, Sspn, Arhgef10l, Dusp16, Vnn1, Slc16a1, Stard13, Upk1b, Rab26, Kdm5a, Adarb1, Lacc1, Hsd17b14, Tpd52, Eci1, Sowahb, Itgax,
Il27ra, Large2, Arrb1, Mpp3, Alas1, Sirt3, Sbsn, Syngr2, Sema3c, Vamp1, Bzw2, Ffar4, Nr1i2, Id2, Prtg, Fancm, Naxe, Rnf141, Cbln3, Stra6, Pigb, Rel, Chst1, Bcl2l14, Epdr1,
Adamtsl4, Sik2, Rab6b, Msi1, Tlcd5, Adamtsl5, Noxa1, Tmem25, Erc1, Tenm4, Phb2, Txndc16, Sema6a, Igf2bp3, Eme2, Syt16, Csdc2, Garem1, Htra3, M6pr, Klhdc8b, Mtap, Slc20a1, Mks1, Cyp4b1,
Sema4g, Tshz2, Arid5b, Synpo, Nf1, Ocrl, Rorc, Pgap3, Tbcel, Abcc6, Mxra8, Map3k15, Acadsb, Ganc, Ano9, Col20a1, Layn, Ampd3, Rigi, Rab27a, Slmap, Ahr, Sema3a, Pygb, Pi4ka,
Sqor, C1galt1, Klf15, Plekha4, Aim2, Cfi, Duoxa2, Man1a, Fbxo32, Alkbh3, Asrgl1, Wnt5b, Sulf2, Bpifb6, Il33, Dennd1b, Pla2g1b, Sptssa, Dhrs3, Pomt1, Ogt, Bag1, Ttr, Nlgn2, Setd7,
Fam234b, Gnb3, Serinc5, Emg1, Vwa8, Asah2, Fstl5, Nrip2, Idh3b, Ptprj, C1rl, Igdcc4, Myo18a, Ptger4, Pgrmc2, Als2cl, Ptpn13, Pipox, Ctsh, Fgf7, Gatd3a, Rgs3, Rarb, Lingo3, Vps13b,
Ube2h, Heg1, Nsmaf, Parm1, Zfp365, Prom1, Ahcyl1, Usp46, Tead4, St3gal1, Ovgp1, Fam20c, Smco4, Tgfb2, Ubl3, Nabp1, Htra2, Stat5a, Snorc, Acer2, Arhgap40, Wnt5a, Plekhs1, Foxc1, Polr1a,
Cpd, Tle2, Cinp, Paip2b, Smpdl3b, Hdac8, Ppm1f, Fads6, Phc3, Ech1, Glul, Nav3, Mlh1, Mesd, Fgfbp1, Sec14l1, Cacna1g, Tnc, Misp3, Epb41, Ly6e, Rpl4, Zfp696, Sesn1, Ifih1,
Hspb6, Far1, Plxnd1, Ehbp1, Arhgef12, Ace, Nr3c1, Stard7, Aig1, Caprin2, Slc7a3, Slc7a2, Nod1, Prr5l, Ly6d, Fam171b, Itpr1, Cfap300, Cdk14, Echdc2, Zscan18, Ndrg1, Cbx8, Sdc4, Cpxm1, Aebp2,
Pcdhgc5, Spry1, Fga, Ica1, Suclg1, Zfp667, Lrp6, Wbp11, EIF2S3, Ypel4, Sv2a, Ccdc85c, Adra1b, Prkag3, Calr3, Apmap, Sgsh, Mthfd1, Tafazzin, Ttll10, Srpra, Retreg1, Dnmt3a, Lrig1, Arhgap44,
Pnrc1, Herpud1, Ca2, Cdca7l, Marchf8, Gnai1, Smyd3, Wnt4, Apbb1ip, Acad10, Zfp445, Pou4f2, Slc11a2, Ecscr, Col2a1, Ralgps2, Tbccd1, Gpr176, Cacnb2, Ank2, Phf21a, Ptpn3, Cep68, Peli1, Cd302,
Kcnt1, Pdzk1ip1, Dok2, Sorcs2, Celsr2, Ppm1k, Akap5, Ensa, Prodh2, Arhgap21, Mlf2, Ybx3, Msrb3, Epb41l5, Cdon, Nanog, Gpr155, Trpm4, Ccdc149, Masp1, Il11ra1, Tprg1, Flvcr2, Stx17, Il6st,
Pdlim4, Bcs1l, Sftpd, Ints13, Pgc, Emp1, Pkp2, Frmd6, Ankrd27, Penk, Flnc, Spint2, Stk39, Igf2r, Dbt, Top1mt, Tm7sf3, Clybl, Oxct1, Jade1, Srrm2, Amot, Gstz1, Cyp1b1, Cpeb4,
Crtap, Ggcx, Erich2, Ahcyl2, Slc19a1, Camk2g, Irak2, Bri3bp, Traf3ip2, Ppp2r2b, Fn3k, Mia3, Trim55, Ccrl2, Abcd1, Pcdh18, Tmem123, Dcp1a, Lratd2, Cpne8, Shh, Dnajb13, Etfb, Gprc5c, Chd4,
Mdh1, Enox2, H1f0, Slc26a11, Fosl2, Hpse, Txnrd3, Med12l, Abcg2, Isy1, Gng2, Cplx2, Spry2, Lmo7, Slc33a1, Tmx2, Cercam, Kat2b, Znrf2, Cp, Aox1, Cracr2a, Hipk3, Rnf227, Cyp27a1,
Nsun7, Limd1, Dtnb, Fzd4, Pld6, Serpina10, Cytip, Oxsr1, Rdm1, Ipo8, Bcl2l11, Fzd5, Rab3gap1, Dusp3, Nuak1, Etnk1, Trh, Kctd17, Sod2, Rgs2, Tlr3, Tspan5, Frk, Tnfrsf11b, Kyat3,
Proser2, Ccdc77, Pkhd1, Hydin, Ccn4, Stx11, Nadk2, Foxred1, Tlr1
